# Irinotecan (hydrochloride)_Panc 03.27

Organism: Homo sapiens
Source: Harmonizome dataset Tahoe Therapeutics Tahoe 100M Perturbation Atlas
Set type: drug perturbation
Association: gene-drug perturbation associations by differential expression of gene following drug perturbation
Measurement: gene expression by RNA-seq

Irinotecan (hydrochloride) perturbation in Panc 03.27 cell line (Tahoe Therapeutics)

Increased expression (100):
SMAD3, HLA-B, MACF1, EIF1, KRT17, LAMB3, MUC4, CLIP4, MYO6, VEGFA, MYH9, UBE2H, SMOC1, KRT7, ZFAND3, LUC7L3, PLEC, GPRC5A, MAL2, DSCAM, ARRDC3, SNX9, RPS12, EEF1A1, EPS8,
KRT8, OGA, GAREM1, PRRC2C, ABTB2, PLAUR, TNIP1, RUNX1, MACC1, B4GALT5, NUMA1, PHC3, CTBP2, LIPH, TMEM51, ZNF148, TJP2, BRD4, AKAP9, SVIL, AGAP1, SAMD4A, RNF19A, AFDN, RPS3,
ANKRD11, FMNL2, NACA, HLA-A, KDM2A, ZNF292, SKAP2, RPL5, ANXA11, XPO1, IGF2BP2, FHIP1A, SRRM2, KCNK1, TAF15, RB1CC1, CNBP, FNIP1, RICTOR, PAN3, JAK1, ESYT2, RERE, RAB11FIP1, MATR3,
RPL13A, MICAL3, RPS8, HDGF, HNRNPA1, PLEKHA2, AKT3, GOLGA4, BACH2, FNBP4, OSBPL3, HSPA8, YEATS2, BIRC6, RPS6, ARHGEF12, MYO5B, GRB10, RPL37A, NFKBIA, CTNND1, LOC112694756, ETNK1, KRT18, WAC

Decreased expression (100):
- GAPDH (glyceraldehyde-3-phosphate dehydrogenase)
- LAMA4 (laminin subunit alpha 4)
- PARP14 (poly(ADP-ribose) polymerase family member 14)
- HSPA5 (heat shock protein family A (Hsp70) member 5)
- ASPH (aspartate beta-hydroxylase)
- TMSB10 (thymosin beta 10)
- HSP90B1 (heat shock protein 90 beta family member 1)
- CANX (calnexin)
- ANXA2 (annexin A2)
- SERPINB1 (serpin family B member 1)
- MT2A (metallothionein 2A)
- INTS6 (integrator complex subunit 6)
- FN1 (fibronectin 1)
- F3 (coagulation factor III, tissue factor)
- SMURF2 (SMAD specific E3 ubiquitin protein ligase 2)
- EGR1 (early growth response 1)
- CD44 (CD44 molecule (IN blood group))
- VCL (vinculin)
- KRT19 (keratin 19)
- LMO7 (LIM domain 7)
- IFI27 (interferon alpha inducible protein 27)
- SP100 (SP100 nuclear body protein)
- DCBLD2 (discoidin, CUB and LCCL domain containing 2)
- FUT8 (fucosyltransferase 8)
- HMGA1 (high mobility group AT-hook 1)
- FTL (ferritin light chain)
- RASAL2 (RAS protein activator like 2)
- IFIT3 (interferon induced protein with tetratricopeptide repeats 3)
- DDX60 (DExD/H-box helicase 60)
- STAT1 (signal transducer and activator of transcription 1)
- AHNAK (AHNAK nucleoprotein)
- PTMA (prothymosin alpha)
- WWC1 (WW and C2 domain containing 1)
- ZFP36L1 (ZFP36 like 1 zinc finger CCCH-type)
- IL1RAP (interleukin 1 receptor accessory protein)
- LDHA (lactate dehydrogenase A)
- ENO1 (enolase 1)
- ERO1A (endoplasmic reticulum oxidoreductase 1 alpha)
- EIF2AK2 (eukaryotic translation initiation factor 2 alpha kinase 2)
- CAV1 (caveolin 1)
- PHLDB2 (pleckstrin homology like domain family B member 2)
- IFITM1 (interferon induced transmembrane protein 1)
- FNDC3B (fibronectin type III domain containing 3B)
- TM4SF1 (transmembrane 4 L six family member 1)
- HMGA2 (high mobility group AT-hook 2)
- S100A6 (S100 calcium binding protein A6)
- C6orf132 (chromosome 6 open reading frame 132)
- TSC22D2 (TSC22 domain family member 2)
- COXFA4L3 (cytochrome c oxidase associated subunit FA4L3)
- TMEM123 (transmembrane protein 123)
- POTEF (POTE ankyrin domain family member F)
- MX1 (MX dynamin like GTPase 1)
- IFI6 (interferon alpha inducible protein 6)
- IFI44 (interferon induced protein 44)
- SLC38A2 (solute carrier family 38 member 2)
- RIGI (RNA sensor RIG-I)
- NABP1 (nucleic acid binding protein 1)
- CCNL1 (cyclin L1)
- MYL12B (myosin light chain 12B)
- MX2 (MX dynamin like GTPase 2)
- IFITM3 (interferon induced transmembrane protein 3)
- ANXA1 (annexin A1)
- EMP1 (epithelial membrane protein 1)
- VIM (vimentin)
- LY6E (lymphocyte antigen 6 family member E)
- PPDPF (pancreatic progenitor cell differentiation and proliferation factor)
- H1-0 (H1.0 linker histone)
- ITGA6 (integrin subunit alpha 6)
- OSMR (oncostatin M receptor)
- FOSL1 (FOS like 1, AP-1 transcription factor subunit)
- IFI16 (interferon gamma inducible protein 16)
- BRIP1 (BRCA1 interacting DNA helicase 1)
- FRMD5 (FERM domain containing 5)
- DLG1 (discs large MAGUK scaffold protein 1)
- ANLN (anillin, actin binding protein)
- IFI44L (interferon induced protein 44 like)
- TNFSF10 (TNF superfamily member 10)
- EHF (ETS homologous factor)
- IFIH1 (interferon induced with helicase C domain 1)
- ETS1 (ETS proto-oncogene 1, transcription factor)
- HERC4 (HECT and RLD domain containing E3 ubiquitin protein ligase 4)
- RPL35A (ribosomal protein L35a)
- CALM2 (calmodulin 2)
- RAB7A (RAB7A, member RAS oncogene family)
- S100A11 (S100 calcium binding protein A11)
- VDAC1 (voltage dependent anion channel 1)
- EHBP1 (EH domain binding protein 1)
- MAP3K13 (mitogen-activated protein kinase kinase kinase 13)
- ADAMTS12 (ADAM metallopeptidase with thrombospondin type 1 motif 12)
- NUCKS1 (nuclear casein kinase and cyclin dependent kinase substrate 1)
- ITGA3 (integrin subunit alpha 3)
- RSAD2 (radical S-adenosyl methionine domain containing 2)
- LAMC2 (laminin subunit gamma 2)
- ANKRD1 (ankyrin repeat domain 1)
- LIMA1 (LIM domain and actin binding 1)
- MT1X (metallothionein 1X)
- MORF4L2 (mortality factor 4 like 2)
- HNRNPC (heterogeneous nuclear ribonucleoprotein C)
- FCHSD2 (FCH and double SH3 domains 2)
- GNAS (GNAS complex locus)
